Organism: Homo sapiens
Source: Harmonizome dataset LINCS L1000 CMAP Chemical Perturbation Consensus Signatures
Set type: small molecule perturbation
Association: gene-small molecule associations by differential expression of gene following small molecule perturbation
Measurement: gene expression by L1000 assay

Increased expression (358):
ZSCAN9, TTC9, RGS20, RHOA, EPS15L1, ZNF274, TAS2R1, PPP1R11, WNT2B, NOVA1, PPBPP2, CPA3, DGKI, ZNF35, KCNA1, H2BC12, FOXE1, CCKAR, ZNF117, SIPA1L1, MS4A2, TAF1A, LRIG2, TPSAB1, ZCCHC4,
GMEB1, GPM6A, BEND5, GRIA2, ZNF510, FMOD, MATN2, ITGA9, MIR9-1HG, SPINK5, ZNF430, ANKRD34C, CADPS, CYP2A6, SLC26A3, FCRL2, TUBB6, PLCXD1, LEP, ZFP30, GFAP, PDE1B, BEGAIN, ZNF432, FGF9,
GABPB1, CRB1, CBFA2T3, OR6A2, RPAP2, CTAGE1, EXOC2, SPATA7, HDAC4, DIS3, KRTAP2-4, CCNJL, KLHDC8A, ZNF135, ZNF227, ENTPD3, MAP3K9, RPS4X, EPHB1, CD84, IMPG1, ZNF702P, ZKSCAN7, LRP2, DENND1A,
VPS50, TLK2, MAML3, PROZ, INSL5, NMBR, EIF2S1, TBCE, RPS3A, TSHB, FZD1, ZNF835, PIP5K1B, ADAM23, PPP1R12B, SH3GL2, HEY1, ZNF529, GPRC5D, MSANTD2, RRP8, CEP43, MAP3K20, TFF1, GJA4,
NFASC, SERPINB8, CSF2, ZNF107, ZNF180, PLEKHA2, ZNF157, ENOSF1, DLX5, GCK, ZG16, BEAN1, CD40LG, BRD3OS, ZNF14, SIX6, NEUROD1, RPL38, TUBGCP4, MCF2L2, CRYGB, GTPBP10, IGSF9B, CD177, HPGDS,
NUP210, RPP14, HS3ST1, B3GALNT1, ZNF287, MPO, HINT1, ZNF665, DEPDC5, CDHR5, SEC61A2, PAPPA2, KIAA1549L, SSTR2, SPATA2, XIAP, PVT1, SETBP1, CNR1, ZNF493, CCDC177, TAS2R16, PAX6, RAB40A, ADTRP,
TAF1, GPX5, ABCC3, CHD2, DDX31, LPAR4, MTMR7, ADAM28, PRTN3, NHLH2, YWHAZ, TCN1, RPL27A, LRP8, MROH9, ZNF484, SNHG20, RALYL, TPMT, ADAMTS20, FERRY3, VAV3, ATP1A2, ACSM5, MYH11,
BYSL, COL17A1, METTL25B, RPL6, ZNF154, GGT5, SCN1A, SHB, BCO1, DIRAS3, HLA-DRB1, GPM6B, DHRS9, ZNF224, PGM1, CTLA4, EN2, RPL12, PRY, RPS25, MGAM, ACTR8, KIF24, GS1-600G8.3, ZNF711,
SLC2A1, MTHFSD, CA2, FAM30A, SPP1, DDX52, TSPAN3, LINC00474, PRRC2B, RPL7, H2BC13, RREB1, DBF4B, NOL11, FUT9, ANGPTL4, GLE1, HDHD3, PPARD, WFDC1, MAP3K5, TNFRSF13B, TEFM, RPL7A, SET,
IARS1, EIF1B, SLC1A3, ADGRL3, OSGIN1, PDCL, KDM4B, CZIB, TSHR, GABRG3, LAMC2, DIO3, CEBPA, C10orf88, OR10H3, CYLC1, PHB2, ZNF250, BAIAP2L2, GABRA6, SPRR3, TCTN1, CELF3, B3GALT1, ARHGEF18,
RPL9, NKAPD1, METTL8, GNRHR, SEMA6D, PTHLH, IFNA16, ZNF79, APLNR, RPL11, GCNT3, FCGR1A, EIF5, ZNF506, SLC25A6, TAF13, DSCR4, EGFR, PLA2R1, ABHD14A, BMP7, ZNF345, RPL10A, CNBP, SBSPON,
RPS27, HLA-DOB, ANOS1, ZNF222, PI4K2A, TPH1, SEPTIN4, CYP11B2, DEPTOR, EPB41L4A, PRKDC, ARPC3, RAB7A, CSRNP3, ITM2A, MC5R, ZNF91, TBX4, TREML2, RRP12, GAN, RABEPK, RAVER2, IL33, RPL13,
DNAJC16, MAML1, ITPKA, ZNF426, OR2F2, ADAMTS6, GLRB, BAHCC1, SMCHD1, PQBP1, TRMT13, DENND1B, NHERF1, RETN, RPS6KA4, ST3GAL4, TMEM156, TAS2R4, GPALPP1, ULK4, CNTN6, NGDN, TBCA, CEP295, SRSF5,
MANF, CDCA4, ZNF23, ZNF84, C8orf33, HSPA12A, GKN1, NDP, E2F4, DDX5, PSMB7, POLR1HASP, PNMA1, REN, ARMCX4, PTK2B, TNN, DCTPP1, RRP15, CDC42SE1, HLA-DRA, ADGRA3, CDYL, NTRK2, CORO2A,
MMP12, GALNT12, ITPR1, DOCK5, RGS7, ZNF571, SNAP91, FGF12

Decreased expression (252):
DDIT3, PDHX, TMEM131L, GADD45B, TBC1D8, PLA2G6, AGFG1, SRD5A1, WDTC1, BECN1, FAM174B, PECR, DEPP1, ZNF710, COPS7B, COMMD9, CHCHD7, NBR1, MTUS1, CD151, PEX13, CSNK1A1, DDX50, CYB561, SMCO4,
HDAC5, PAN2, NBL1, PRSS12, ANKZF1, TBCD, SREBF1, FIBP, NOAZFP, DUSP22, DBT, NGRN, RIMBP2, CSNK1G2, MICU1, ZNRD2, PTTG1IP, INTS1, MTIF2, SLC5A5, SIGIRR, NEIL1, SH3TC1, LRPPRC, MPHOSPH10,
BMPR2, TMEM132A, LDB1, FGFR4, CRLF2, PLAG1, COL11A1, DNAL4, HPS5, SSH3, ATG9A, CBR4, P3H4, MICAL1, ALG12, TBC1D4, ICA1, EPYC, CD8B, BCKDHB, ARIH1, THAP4, GADD45G, INTS11, SEMA3A,
SLC38A1, USP39, DNAJC9, FSTL1, FKBP10, IFITM2, ZNF451, DNAJB2, WASL, UBL3, PHF3, P3H1, KLHL24, ACTN3, ENO3, HSP90B2P, SLC12A7, CPNE3, APH1B, ARHGAP26, SIPA1, PSME3, HOXC10, KBTBD4, CLPB,
AMBRA1, CTDSPL, APIP, SAC3D1, SPAG7, PGRMC1, KIAA0040, PA2G4, ACSL3, VAMP7, MYOZ1, POLR2D, INCENP, ESRRA, TUBA4A, PARVB, XAF1, GSTA3, SLC35E3, GP9, ITGB1, STK25, RGS4, NAP1L1, H1-3,
DDB2, LIMK2, ZC3H7A, SLC11A2, CD46, SMPD2, CCNF, NNMT, EBI3, PRRG1, TENM3, KRR1, ZNF580, ADIPOR1, NFE2L1, RND1, ST6GALNAC5, PREP, FXR1, FAM171A1, RAB13, CCDC6, HMG20A, MXD3, TNFRSF1B,
CXADR, FXYD3, PCCB, TMEM45A, H2BC3, ERBB3, SUN1, ELF2, AGER, PLA1A, EFHD1, ZNF638, NKX6-1, TARBP2, PLD2, ARPC1B, ADGRL1, CTAG2, ITGB5, F2R, PNPO, EML4, UBR7, ABCA3, RNF8,
COMP, ZNF408, COL6A3, CDK2AP1, IDE, PBLD, DPYSL2, DTNB, PRKAA1, PSME4, LAMP2, SEM1, ETV4, CBS, TTC17, SLC25A16, ATG4B, H2BC14, ANKHD1, RAB17, SLC39A1, ARHGAP45, JADE1, PRKCI, RBCK1,
CENPB, USP16, LETMD1, GSK3A, XCL1, TTLL3, POLR2E, HHIPL2, PHF21A, TLX1, RAMP1, SPSB3, C2, DST, FKBP1B, DUSP26, PRAMEF11, PCNX2, FAF1, GAL3ST4, AURKAIP1, GPR137B, ZNF358, WDR41, ELOA,
IGF2BP2, IL23A, SLC66A1, LZTS3, IL17RC, RHOG, PANK2, PRRX2, ARHGEF10, SH3BP4, SOX10, CACNA2D2, SAV1, QSER1, HDLBP, DOC2A, ITGB8, SF3A2, BIK, PMM1, GFOD3P, H1-4, GABRP, YIPF2, BBS4,
MAP3K10, MID1IP1

Set: BRD-K76922696
